# 20Mj Cm2 40Mj Hacat GSE138800 1

Organism: Homo sapiens
Source: Enrichr library RNAseq Automatic GEO Signatures Human
Set type: genes differentially expressed between conditions of a GEO RNA-seq study

Up-regulated or higher (250):
ABCE1, ADAM8, ADAR, ADAT2, ADCY3, AK2, AMD1, ANAPC1, ANGEL1, ANO1, APOL1, APOL3, AQP3, ASB13, ATP13A3, ATP2B1, ATR, AUNIP, B4GALT5, BMAL1, BMP2, BRCA1, BRCA2, BST2, C6orf141,
CAMKK2, CARNMT1, CASP8, CCDC77, CCDC88C, CDADC1, CEACAM1, CENPN, CEP83, CHEK2, CIAO2A, CIP2A, CISD1, CITED2, CORO1C, CPNE2, CYCS, CYP3A7, DCAF13, DCUN1D5, DDX39B, DDX60L, DENND5A, DESI1, DHRS11,
DHX58, DKC1, DNPH1, DPP7, DPYSL3, DTL, E2F3, EEF2KMT, EIF2AK2, EIF3CL, ELAPOR1, EPPK1, ERRFI1, ESCO2, EWSR1, EXPH5, FAM107B, FN1, FNDC3A, FUBP1, GAREM1, GART, GDA, GNL3, GRAMD4,
GRB10, H2AC18, HACL1, HELZ2, HIVEP3, HMBS, HMCN2, HNRNPA3, HNRNPDL, HOXC12, HSPE1, IARS1, IDH3A, IFI16, IFI27, IFI35, IFI44, IFI6, IFIH1, IFITM1, IGFBP4, IL13RA2, IL1RN, IL36RN, IL7R,
INO80, IPO11, IQCB1, IRF9, ISG15, ISG20, ITGB5, ITM2C, KCNJ15, KLF10, KRT8, KRT9, LAMB1, LAP3, LGALS3BP, LGALS9, LIF, LIMS3, LRPPRC, LYPLA1, MAD2L1, MAL2, MAP1LC3A, MAP4K4, MAPRE2,
MASTL, MCM8, MEST, METTL3, MFGE8, MFSD12, MRPS25, NCAPH, NCR3LG1, NCS1, NDC1, NFIX, NLN, NLRC5, NOC3L, NOP58, NSMCE4A, NTF3, NUDT1, NUP107, NUP153, NVL, OAS1, OAS2, OAS3,
ORC6, PALS2, PARP10, PAXBP1, PCGF5, PDIA5, PDS5A, PEBP1, PFKM, PHLPP2, PKN1, PLA2G4A, PLAAT2, PLEKHA4, PMAIP1, POLD2, POLQ, PON2, PPA1, PPARGC1B, PRKAR1B, PRSS23, PSME2, PTGER4, PTPRH,
PUM3, PUS7, PXK, QSOX2, RAB31, RAP1GAP2, RASSF10, RBBP8, RDH13, RFC1, RFC3, RHEBL1, RIGI, RIOX2, RMND5B, RNFT1, SAMD9, SAMHD1, SAR1A, SASS6, SCLY, SFXN4, SGSH, SLC15A3, SLC25A25,
SLC6A15, SLC6A20, SLFN11, SLK, SMARCA5, SMARCC1, SMC2, SORD, SP110, SP140L, SP8, SPATA12, SPTBN2, SRBD1, SRD5A3, SRPK1, SSB, STAT1, TAF9, TAP2, TBL1XR1, TCOF1, TGIF2, THOC1, TIAM1,
TIMM23, TOMM34, TP53, TPD52, TRIM14, TRIP13, TTPAL, U2SURP, UACA, UBE2G2, UBE2L6, UGT8, USP15, USP18, VEGFA, VRK1, WARS1, WDHD1, XPO4, XRCC2, ZC3HAV1, ZNF462, ZNFX1, ZSWIM4, ZWILCH

Down-regulated or lower (250):
CCNF MBD5 TXNRD1 FOXA1 COL18A1 ALDOC TSHZ2 DYRK4 FGGY ID3 SDC1 IRX2 PI4K2A CRY2 ERICH2 FADS3 FAM168B CYP1B1 ZNF596 CEBPD AKAP6 USP46 LEPR CNGA1 CMYA5
S100A2 MAP7D2 ENTPD3 PHF1 SUPT3H B3GNT9 NAALADL2 MGMT GCLC HES2 H3C6 GADD45A RAD51B ADAM19 ALDH1A3 LGALSL CCDC149 PITPNC1 MAPT AKTIP CCND2 POLI PCIF1 KRT14 ABHD4
SLC9A9 EML6 MED14 ABCG1 IER5L LRRC27 IMMP2L ALG9 CAMK2G H4C14 PCDHGB4 CHMP6 CFAP184 ARB2A CCDC9B BLMH NALCN DKK3 SLC8A1 THSD4 TBC1D5 CD226 PAQR7 COMMD1 TPRA1
RAB4B WNT2B TSPAN9 NDRG1 HNRNPA1P33 PROB1 ACOT1 MMP2 SNX29 SERPINB3 ARSB FAM117B NOTCH1 SLC39A11 H4C11 GMDS HEXIM1 IRX2-DT TRAPPC9 TMEM178A KIAA1328 TENM4 RAB11B NPHP1 PIPOX
GRK5 SPSB2 PPL DRP2 RP11-98J23.1 SYT14 IDS MYH10 TLN2 TMTC2 GRIP1 SPON2 PADI1 EHD2 FABP4 DAB2 PAMR1 HSPB1 RGL1 AL513122.1 ANKRD20A11P ZMAT3 PKIG NQO1 DPYD
SQSTM1 ZFP36L1 F8 KLHDC1 PARD3B MYLIP ADAM11 SYT7 CYTH2 CYB561A3 RASA4B PNPLA7 KCNK5 ST8SIA1 SYT1 VPS13B FNTB XYLT1 ALAD FAM110A TNFSF9 TP53INP2 SYT16 SNAPC2 RP11-259G18.2
STX8 MED18 TLX2 COMMD10 SLC7A5 CLYBL QTMAN PSRC1 GPC6 RP11-514P8.6 SLC7A11 FBXL17 LRATD1 CLIC3 SCGB1A1 ARHGEF18 CDH13 MMP24OS LRP1B H1-2 PLA2R1 H3C10 TRIM16L RP11-544M22.13 ARRDC3
ALDOA PPM1L KANK2 NATD1 FAM110C RASSF6 FITM2 ZBTB20 TENM1 C1orf116 GNAO1 CEP63 ADCY10P1 SYNPO AGAP1 TOB1 RASA4 SMYD3 ZSCAN31 BAG3 UPB1 PTPN21 LRATD2 RP11-96C23.11 DBP
NBEA TKT SSPN SERPINB1 DYSF WWOX FBN1 MINAR1 DENND1A CAMK1D PGD NEK11 GPRC5C H1-10 PTPRQ MAF MAGI1 SYCP2 GATAD1 WNT9A TMEM117 TMEM170B GPHN DNAH5 CAVIN3
HHAT GABRP BHLHE41 ADAMTS1 ROBO2 H4C8 RHOV EVI5 MYO1D G6PD MYO16 ITGA3 FNBP1P1 PLCL1 SPMIP4 CNNM2 BBS9 CRABP2 MSRA BCAS3 AKR1B10 TCHH PHLDA3 ADIRF RAB43

Study: GSE138800
